Organism: Homo sapiens
Source: Enrichr library LINCS L1000 Chem Pert
Set type: genes differentially expressed after treatment with a drug or compound
Resource: https://clue.io/

Up-regulated or higher (63):
CYP3A43, AMDHD2, CEP104, PLXNA1, IGHM, DDIT4, APOE, PHKB, FAM149B1, SYK, SNTB2, HSD17B11, LINC00588, AKR1B1, BRCA1, BID, H2BC4, BBS4, ODR4, CNOT4, DUSP4, SOX11, EI24, DDB2, PLXDC1,
AQP1, BHMT, HEBP1, EDA2R, NR1H2, ABCA5, TAF1A, P4HA2, HLF, RAD50, ASIC2, SH3BP5, RGS5, C6orf62, GATA3, NTRK2, CCDC177, AKAP13, RTN2, ALX3, BCR, CERS4, ITGA4, DENND2D, COPZ1,
CDC42, CCHCR1, EMC7, ALDH4A1, NQO2, SLC5A6, SEC61A2, XBP1, SIKE1, RPL18, HDAC6, HLTF, PKLR

Down-regulated or lower (105):
ACTB, ADA, ADAM5, ADAMTS7, ADAR, ADCY1, AKTIP, ALX1, AMD1, ANKRD12, APC2, APOA1, APPBP2, ARHGAP32, ARHGAP33, ARTN, ASB1, ASCL1, ATF4, ATG5, ATP5MJ, ATP6V1D, ATP8B4, ATP9A, AURKA,
B3GNT3, BBLN, BCL2A1, BCL6, BMAL1, CALM1, CALY, CAPRIN1, CD40, CDC16, CES3, CHEK1, CLEC7A, CLTC, CMKLR1, COX11, CRYBB1, CSGALNACT2, CTRL, DAPK3, DEGS1, DHX9, DNASE2, DUSP3, DUSP7,
EGFR, EIF5A, EMX1, FERMT2, FGFR1, FLJ42627, FMO2, FOLH1, FUBP1, FXYD3, GINS2, GK, GM2A, GNA15, GNG5, GORASP2, GPATCH3, GPD2, GUCY1A2, H2BC5, HBB, HNRNPH2, IDH3G, IL17RC, IL22RA1,
IPO9, ITIH3, KEAP1, KIF14, KIR3DX1, LAGE3, LAIR1, LSR, MYL9, NALF2, NENF, NR0B1, NR0B2, PARP2, PGGHG, PHC1, PIP4K2B, PLSCR1, PRR5, PSME2, QTGAL, RRN3, SNHG20, STAT5B, STMN1,
TM9SF3, TRPM3, TSPAN3, WASF3, ZC2HC1C

Gene set: CPC007 A549 24H-carbazol-9-yl-p-tolyl-methanone-10.0
